Organism: Homo sapiens
Source: Harmonizome dataset CM4AI KOLF21J CRISPRi Gene Perturbation Atlas
Set type: gene perturbation
Association: gene-gene perturbation associations by differential expression of gene A following perturbation of gene B
Measurement: gene expression by RNA-seq

Increased expression (273):
TMEM176B FGF18 TMEM45B BRINP3 CNDP1 ITPKA MYCT1 SLC12A3 CFAP45 CIITA MYBPHL WFDC8 ABCA10 RASSF10 ALOX5AP DDX43 GPR75 C1orf116 LGR5 IL2RA GGTA1 PHF24 CCDC9B SPAG6 VMAC
ITIH4 AHNAK2 LYVE1 GPAT2 ZNF800 KRT20 NCF2 SERTM1 PCDHB9 BSND SPINK1 TRIM72 AKR1C2 TLDC2 STAP1 MYL3 TSGA13 XAF1 LMO2 PTH2 OR5V1 DLL4 ATOH1 KHDC3L ACOT12
ZNF556 GUCY2D ARSI TCHH MYO16 ASGR2 LDHC GPR22 MAGED4 CYP7A1 SULT1A4 CPB2 BFSP2 SMIM47 RCVRN SRGN TBC1D3L SLC2A2 RSPH4A ANO3 PAPOLB TMEM40 DYNAP GPR85 PABPC1L2A
ACER1 LDB3 EXOC1L CSP2 TMEM238L MPIG6B SPATA46 MAB21L4 DNAI7 ODAD1 MCHR1 CD300LF ALX4 IL1R2 BARX2 TACR2 PRB2 ATP13A5 PTTG2 ZCWPW1 P2RY2 SRL LAPTM5 LIX1 NR1H4
AKR7L SCG2 PCDHB10 MAGEB4 CACNG2 S100P GJD2 TBX3 IAPP OVOL3 CCDC92 ZIC4 MSX2 ANXA10 TEX101 CTRC CCDC83 PIH1D2 SLC30A10 CHRM4 NUPR1 LYL1 DNTT LY6H CYP26B1
THBD ZNF843 NPAS4 KLK5 PIK3R6 TRAM1L1 XK C2CD4D ACKR1 GAGE10 DPRX LCN2 STAB1 PHOSPHO1 MAP3K19 PDCD1 KLF2 KLF5 LAIR1 CLEC4C TBC1D28 DRD1 ZC3H11D SERPINI2 MROH2A
SLC25A31 TYR POU4F3 MNX1 OR8J1 KCNA5 APOA1 ANXA2R C1orf185 EBI3 PFKFB1 CCDC170 TEX19 CYTH4 SLC38A11 SLCO1C1 TNS2 CRYBA4 INCA1 TCN1 PLCD4 OR14A2 RGS8 TPI1 PLA2G12B
CIB4 INTS2 PLXDC1 MAFA TNNI3K UBE2E3 IL17RD NDUFS7 CDC34 RRP7A CCDC77 C2orf15 CACNA2D2 ALAS2 ZNF483 LTBR UBA1 NDUFB9 DNAJC3 APRT FOSL2 TMED10 UNC5CL SNN XIRP2
TNFSF9 NPIPB7 RPL36AL VAPA S1PR2 DNAAF4 MYL6B KLF9 UBE2D1 VBP1 LDLR FXYD7 BTBD7 PTMA CXCL3 HINFP CATSPERE ANKUB1 AKT1S1 FGF14 HSPBP1 THYN1 PAK2 EPRS1 FBXL16
HSD17B6 ARHGEF2 SLC14A1 ALOX12B TAC4 AGT AP3B1 ZNF846 TERF1 ETV4 DNMT3A EIF3B STMN1 XPO1 YY1AP1 DERL3 OR6A2 TCN2 BMP4 OSGEPL1 TMEM14A TMEM43 ACIN1 RNF19B PARP1
NDST2 MPPE1 REEP6 ZNF620 JPH2 DCHS2 PPFIA2 SDHA LRRC7 RBM23 ANKIB1 EDA2R NRARP SLC26A6 ZP3 UGP2 C12orf60 C2CD2 MCRIP2 DBI MID1 TUBA1C CIB1

Decreased expression (125):
NOTCH4 HSD17B4 NAP1L5 FLRT1 TTC21A PDGFB IFT70B HIP1R NFIC CEBPD TMEM233 HIGD1C CHTF8 FAM186A LOXL4 CIMAP2 GTSF1 LRP12 FAM156A PTPRB DRICH1 MEI1 RSPH6A SPSB4 F7
PTGER4 C1orf53 SLC5A8 TIMM23 LRRC66 GABRB2 CACNA2D4 TMEM86A CYP2J2 OAZ3 APBB3 DRD4 PNMA8B FCRLB PGR SPAAR LOC122526780 IFT70A CDH22 KRT80 KRT222 DUSP26 NPPA NTSR1 ENKUR
CELF1 SCART1 ME2 ADGRA2 TMEM54 PRC1 GRID2 MDH1B NUBPL C12orf43 EEF1A2 SPDYE10 FHIP1A SLC5A4 POLRMT EFNB1 YARS2 HEXD ZFR2 TARBP1 TNNT2 OGT CRACR2B EVA1A PLP2
OVCH2 NGEF CCDC85A AGO3 ADAMTSL1 DMXL2 PRRG3 ZNF783 ZNF793 PMP22 FOXI3 WNT2B TAMM41 PIGO ZNF561 SNX11 SLC11A2 RYR2 METTL6 HM13 CDKN2D YPEL1 AP1S1 MAP1LC3B2 DRC9
HEATR4 H2AC21 ZMYM5 TIMM8B BCL2L10 SLC38A7 ZNF431 VCPKMT WASHC1 U2AF1 EIF4H PTGES3L SOX8 RDH12 CD99 KHDRBS2 ARL5A ANXA7 FGD4 H1-0 PLCD1 CENPK TMEM216 CRACD ZNF318

Gene list: TRAPPC14
trafficking protein particle complex subunit 14 (NCBI Entrez Gene Database, 55262)
